Gene set: THBS3
Species: Homo sapiens
Database: Harmonizome dataset LINCS L1000 CMAP CRISPR Knockout Consensus Signatures
Description: thrombospondin 3. The protein encoded by this gene belongs to the thrombospondin family. Thrombospondin family members are adhesive glycoproteins that mediate cell-to-cell and cell-to-matrix interactions. This protein forms a pentameric molecule linked by a single disulfide bond. This gene shares a common promoter with metaxin 1. Alternate splicing results in coding and non-coding transcript variants. [provided by RefSeq, Nov 2011] (NCBI Entrez Gene Database, 7059)
Link: https://ncbi.nlm.nih.gov/gene/7059
Set type: gene perturbation
Association: gene-gene associations by differential expression of gene A following perturbation of gene B
Measurement: gene expression by L1000 assay

Increased expression (249):
GLOD4, PBX1, GPM6B, SRSF1, MAGEA3, NTS, S100P, BEX1, USP7, NES, GPM6A, MAP7, ELANE, ID4, KIF20A, PRPF8, NUSAP1, GOLGA8A, HPGD, CHGB, EIF4G1, CLC, EDNRB, HOPX, PTCH1,
CHI3L1, ENO2, LPCAT1, C7, POLG2, GATM, MS4A3, PCSK1, FXYD6, NELL2, NFASC, PNISR, CCNA2, MPPED2, LMNB1, BCHE, DLGAP5, PDE4D, HMGB1, CNR1, PRC1, TARP, LUC7L3, FABP7, SLIT2,
CD40, RRM2, SRRM2, RBM34, PRTN3, OIP5, GAL, PRKDC, HMG20B, CCNB1, MPO, PDE8B, KIF14, ICMT, FOXF1, ARL6IP1, TRIP13, SLC6A8, SLC39A6, KIF15, MAGEA12, RHOBTB3, MMP12, HYOU1, FUBP1,
CPS1, STON1, PTTG1, CTSG, COL4A3, H2AZ1, SRGN, FCGBP, HSD17B6, ANP32E, PDE4B, CANX, RAD23B, FASN, TIMELESS, NR2F1, JADE1, NAP1L2, CCNF, HNRNPA2B1, PLPP3, MCM5, FANCL, EML4, HMMR,
ASPM, NTRK2, FOXM1, PTPRN2, CDC25B, CDC7, SMC1A, ANXA6, PDIA3, NFIB, SRSF6, BIRC5, GOLGA8H, NEBL, RNASE2, FGFR3, FKBP11, OLFM1, UNG, KIF18B, DPYD, HDAC6, SFRP1, GTSE1, DHRS11,
SERPINB4, CXCL13, MAP3K5, KIF11, NDNF, ITM2A, PFAS, NUCKS1, SUB1, CENPF, TYRP1, SCD, FHL1, TFF1, DIO2, PTPRZ1, SMC2, GSTA4, TARDBP, MCM2, OLFM4, SCAMP1, MTHFD1, LIG1, KANK2,
SYNM, TFF3, KPNA2, ANXA10, NPR3, BCLAF1, DNMT3B, DDX46, NANOG, NCAPG2, B3GALNT1, XYLT1, DEPDC1, PAX6, MCM3, TAF9B, FBXO11, SRSF5, HMGN5, SEMA6A, HELLS, LEPR, CSRP3, HMGB2, ACYP1,
PRPSAP1, IGFBP4, GEMIN4, HMGB3, PSRC1, EMP2, MDC1, SUZ12, CADPS2, ENPP2, KCNN2, FBXO5, NCAPD2, TOP2A, ALDH1A2, UNC13B, SGCG, IMPA2, HACD3, PRKCA, DUT, PBX3, MKI67, TENT5C, JMJD6,
HNRNPD, MPHOSPH9, TFDP1, GTF2I, NCAPH, PRIM1, ADGRL2, MSX1, DHFR, AZU1, NEK2, TAF15, HDHD5, ATP8A1, ANP32A, ELAPOR1, DDHD2, TMSB15A, PSIP1, A2M, LY6D, LMAN1, SLC5A6, DPY19L1, FANCI,
AKT3, RGS1, NEMP1, PMP22, SAXO6, HNRNPAB, FBP1, B3GNT1, HNRNPM, FMO2, AHCYL1, NEAT1, CXADR, TSPAN5, NFATC3, SRSF7, DLST, PDLIM3, TENT4A, ZMYND11, NUP85, KIF4A, ALOX5AP, AKR7A2

Decreased expression (250):
PTK2, TNFSF10, IFI6, MX1, HSPA1A, ISG15, GAPDH, CFB, H2AC6, IFIT1, ATF3, NT5E, IFI27, DEFB1, GADD45A, TRIM22, IFIT3, PHLDA2, LCN2, UBE2L6, CCL20, H1-2, TSPAN8, BIK, MDK,
PLAAT4, THBS2, JUP, GPRC5A, H2BC5, CXCL10, BTG2, HSPA6, EVI2A, CYP1B1, MX2, C3, ASS1, SH3TC1, RSAD2, ANXA4, IRF7, NUPR1, TGFA, SNHG32, IPO13, MFAP5, CDKN1A, CLTB, COMP,
OAS1, SAT1, THBS1, PLAAT3, IFITM1, TNFRSF12A, IFI44, NVL, TMBIM1, WFDC2, RTP4, MVP, OAS2, INHBA, TIPARP, SYNE3, CXCL8, NEU1, GMPR, OPTN, TPPP3, TUFT1, TMEM140, F2RL1, DCN,
H2BC12, CTSD, NIBAN1, IFI44L, STAT1, HMOX1, TM4SF1, SLC31A2, KLK10, BAD, HOXD1, SAR1B, HTRA1, LPAR6, OASL, SERPINA1, HERC6, CMAHP, ITGAV, EFNA1, LBH, BEX4, DNAJB1, IFI35, FTH1,
LGALS3, SP110, TIMM9, LY96, KLK11, EHF, MICAL2, STEAP1, CASP10, FRMD4B, PERP, SCGB2A1, CXCL11, CEMIP, RHOD, POLR2D, LIMS1, IL1RN, JAG1, AREG, STK39, IFIH1, UCP2, KRT14, GPNMB,
PELI1, RGS10, TFPI2, ELF3, ATP6V0B, CLIC5, VTCN1, SECTM1, ISG20, ZNF91, ZMAT3, TM7SF2, OAS3, METTL5, IL1R1, GAS6, H2AC25, RGS2, PRRG1, SEMA3C, LST1, MXRA5, BAMBI, CD55, SAMD9,
KRT23, FN1, IFIT2, ACVR1, POLDIP2, OSBPL3, NHS, MYO6, YPEL5, CDH6, TAP1, CTSH, LIF, AKR1C3, RRAD, EIF5A, KRT17, COX7A1, SLC12A8, SERPINF1, SC5D, TNFRSF10B, GDF15, RELB, EMP1,
CHST15, GRN, TSPAN15, LARP6, FXYD2, PKP2, SERPINH1, EPCAM, TSPAN1, PPP1R15A, JUNB, ZBED2, CYB5R1, INPP4B, CFTR, PYCARD, NAT1, TICAM1, EPS8, LGALS3BP, GLRX, NDUFB5, SP100, GPX3, TMEM59,
SERPINA5, COL16A1, CLDN1, SLC2A6, BIN1, LYPD1, NRBF2, COL10A1, PRSS8, HDAC9, CHAC1, PLK2, PRSS23, PTP4A3, COCH, PDZK1IP1, DNAJB2, CLDN3, ATP6V0E1, TLR7, GALNT3, RIGI, DPP4, LGALS2, MYRF,
IFITM3, SERPINB2, TPSAB1, GAS7, CLEC2B, MGMT, BID, DDIT3, ASPN, COL5A2, PARP12, SFRP4, RGCC, NFU1, AHR, DKK3, MORC4, FHL2, PLAU, RPS27L, GNG5, TCL1A, CCN2, KLF4, ELK3
